# CPC006 U937 6H-necrostatin-1-160.0

Organism: Homo sapiens
Source: Enrichr library LINCS L1000 Chem Pert
Set type: genes differentially expressed after treatment with a drug or compound
Resource: https://clue.io/

Up-regulated or higher (97):
ADH5, ALDH1A2, AMDHD2, APLNR, ASCC1, ASRGL1, ATG13, ATP11B, BCAT1, C2CD5, CALU, CAND1, CAPZA2, CCDC6, CCHCR1, CCND1, CCNG1, CDHR1, CELF2, CEP68, CLU, COPS7B, COPS8, CPD, CPSF4,
CRB1, CRTC3, CRY2, CRYBB2P1, CUL4A, CUL4B, CYP2E1, CYP2W1, DAG1, DDB1, DDX4, DPT, EDA2R, ENOSF1, ENSA, ERLIN1, FAM149B1, FHL1, FLNA, FLT1, FRZB, GAS1, GCLC, GJD2, GLO1,
GRID2, HDGFL3, IGFBP1, IL6ST, ITGA4, KAZALD1, KCNA10, KIF22, KLHL27, KRT31, LLPH, MAP7, ME2, MIA2, MSX1, MTCL1, MVB12B, NOTCH2, NOX4, NPAS1, NPR2, NRXN2, NUDT21, PCMT1, PGAM1,
PKLR, PLP2, PLPBP, PRG4, PRMT8, PTK2B, PTMA, PTPN21, RPAIN, RPL18, RPS6KB1, RREB1, SAP30, SLC27A3, SMG7-AS1, STK38, SYNRG, TJAP1, XRCC4, ZFPL1, ZSCAN18, ZWILCH

Down-regulated or lower (72):
CD4, ITPKC, ARMC9, PNLIPRP2, APEH, ARL6IP4, EDEM2, ECEL1, IL1R1, AK2, CASP6, ITGB3, BAZ2A, ARID3B, CLDN7, BEX4, OXCT1, CD164, NCK2, OPRM1, ATXN10, EIF5A, MIS18A, GOLPH3L, HLCS,
B4GALT4, ARSD, NR2F6, HOXA10, CACTIN, BCR, IFNA2, IL16, LDB3, CNOT3, IFI44L, ASIC2, CPNE6, PMPCA, LOC100499177, CAPN1, AQP1, ASMT, C3orf18, UTP25, ADRA1A, HAUS6, TMT1A, ST3GAL6, KCNF1,
SLC26A1, BDH2, CNOT8, LPGAT1, CDK10, HEMK1, ADSL, BMP8A, H3C12, IGF2BP2, FAM234B, HESX1, AGAP2, MCTP1, LEPR, GATA3, OXA1L, LAMB4, ARHGAP25, CALM1, HCG4B, IGFBP3
